# K562 BELINOSTAT 10NM 24H

Organism: Homo sapiens
Source: Enrichr library Sciplex Drug Perturbation Signatures 2025
Set type: genes differentially expressed after treatment with a drug or compound
Resource: https://jaspar.elixir.no/

Up-regulated or higher (498):
HSPG2, CR1L, MAPK1, COG5, FAM184A, RPS9, GLRX3, TTL, PKP4, MORF4L1, PDE7A, KDM5B, LDLR, QKI, CSTPP1, MFGE8, ANO10, LARP4B, GCC2, BBLN, GOLGA4, VPS13B, TFCP2, GMPR, EIF2B3,
TBC1D4, ZNF789, ASCC1, AP2M1, NSMCE2, DYNC2I1, BCLAF1, PTBP2, KIAA0232, DOCK9, ERCC1, STAT6, STK38, NFYC, CKAP5, UBR2, GAB2, SPTAN1, ATXN7L1, MAP3K5, PHF14, RPL27, LMAN2L, RLF, YES1,
NUP43, NFATC2IP, ARPC4-TTLL3, TSG101, NSRP1, MAP3K7, CASS4, PABPC1, PRKRIP1, PFKFB4, UBQLN1, KDM2B, KMT2A, MTDH, PNPLA8, NFATC3, CDC37, ARL13B, NCKAP1, TFRC, RHOQ, EPB41, RICTOR, HIVEP1, SEC23IP,
ACTR3, FDPS, DFFA, ARIH1, DCBLD2, CTSH, PRPF6, TSPAN5, RPL35, RPS6KA3, GOLGB1, RPL32, SYAP1, RDH10, CTNNAL1, ZCCHC7, LIN9, DHX16, PWWP2A, RHAG, UBAP1, HSPA4, PRKAR2A, HBG1, RAD17,
CHD4, TRIR, RPLP0, MPZL1, SASH1, GCLC, COPA, CDK6, KIF5B, LATS1, RRBP1, BABAM2, ANXA4, MESD, INTS1, SORT1, ITFG1, LOC112694756, RNPS1, PIP5K1C, SNU13, CORO1C, KDM1B, FLOT1, NMT2,
BSDC1, BNIP3L, NBEAL1, UNC13D, OLA1, BFAR, GSPT1, SPECC1, SIPA1L3, MAP3K14, EPC1, ACSL3, MYO3B, LTBP4, POM121, PRDX5, SEMA3C, MTA2, PTPN7, NCOA4, PRKD2, ZMYM4, UBE3D, ARID4B, ITGA2B,
IFRD1, RPL15, USP34, TAF3, FBXW11, GGA1, CTNNBIP1, SMARCC1, ITGAV, RPL35A, GRB2, TBC1D14, BRIP1, ITPR1, EGR1, YIF1B, TPT1, COMMD1, CCNC, SMYD3, AARS2, MSN, CHAF1A, MEF2C, RAB3GAP2,
TASP1, ABI2, SCAND3, ELL, KPNA6, ZSCAN5A, AGR2, IGF2R, TP53BP1, RPS5, USP49, NAV1, SERGEF, TMEM164, N4BP2L2, RMC1, SMIM8, CFDP1, RPL11, AHI1, RAD9A, AREG, FYB1, FARS2, RPS8,
PPARGC1B, IST1, CHSY1, GATAD2B, RPS24, CD2AP, FHIT, NCAM2, LCORL, UBE4A, HADHA, FTO, CD99L2, DCUN1D1, RHOG, DPH5, RYR1, VMP1, RAB14, XIAP, NEK7, GATA1, CHD6, PIGK, RPL23A,
PIGB, ZER1, APLP2, MTMR14, RNF181, CCNY, DDX50, SQSTM1, ATM, HOOK3, RAP1B, ZFAND3, HBG2, CALU, BMPR2, SERPINB1, SORCS1, IQGAP1, SCAF11, LMAN2, RNF138, PDAP1, MRPL13, IQGAP2, CDC14A,
NR1H2, EFCAB14, UBR3, OXNAD1, MLH1, MAN1A1, UBR4, ATRX, FBXW7, YY1, R3HDM2, ADGRV1, FTL, EIF3K, MON2, ANXA11, RPS14, AKAP9, PTPN12, RAB1A, MCAM, POLR1B, PABIR2, CEP290, HIP1,
FLNA, COX4I1, ST6GAL1, CABIN1, MAP2K2, CATSPERB, LRBA, RABGAP1L, P4HB, FBXL18, CHIC2, SIK3, ATG7, RPL37A, CLINT1, SURF4, GALNT10, LIN54, TAC4, MACO1, ASXL1, NECTIN2, NME7, NF1, YBX1,
GPRC5A, FAM178B, EPHA3, PAFAH1B2, RPRD1A, KLHL18, DUSP16, WT1, MARK2, GAPDH, AFF1, VAV1, ZFPM2, MIA3, UVRAG, PLCL1, ASAP1, NOSTRIN, DYRK1A, NEMF, WDFY1, ADAMTS14, HERC2, TRAPPC9, UBE2H,
SOS1, MTHFR, SWI5, PRR16, MLXIP, EXT1, HDLBP, VPS41, SEC22A, LMBR1, RNPEP, RIPOR3, CMIP, FAF1, PRPF40A, PPIB, RPLP2, SBF2, PCMT1, SOX6, KLHL20, TMEM135, HM13, NUS1, ACER3,
FAM13A, POLA1, GTF2IRD1, TMCO1, RPL23, MASTL, EMC1, PRPF8, YWHAE, KNTC1, DHRS3, FNBP1, TRPS1, RAD51B, PPM1E, NCAPG2, ARF1, VPS53, MINDY2, CDC42BPB, GON4L, FBXO34, SFPQ, PHLPP2, PMEPA1,
RPS6KC1, PDPR, PLEKHH2, ZNF75D, NASP, TMEM41B, RIMOC1, VEGFA, PCDH9, HOMER2, CAMKMT, PKM, EZH2, ABCC4, ZNF638, ASH1L, GORASP2, RAB29, ZNF644, RPS19, VPS54, GALNT5, LGALS8, YLPM1, U2SURP,
CLCN5, TMEM170A, CMC2, WDR59, SMARCC2, DHX9, DNAJC1, ARID1B, CAP1, CCT7, MGST3, DCAF6, SUPT6H, PICALM, LIN52, ELL2, RPL13A, QRSL1, TBCK, KIAA1958, SLC2A3, TUT4, PPP1R12A, HMGXB3, NR6A1,
CUX1, VTI1A, TPX2, DENR, ABHD18, ATF6, SRPK2, UBR1, PPP4R3B, ST3GAL2, PRKCH, SPG11, AGAP3, AKIRIN1, BUD23, HYCC2, TOMM40, SLC35B4, CLIP2, SIRAL2, CNOT4, RERE, DYM, GCN1, PNKD,
CNOT10, PDSS2, NAP1L1, PPP6R3, PHF21A, SUMF1, AGAP1, GOLPH3, FAM133B, ANK3, COPB1, EXOC6, GOLGA2, MECP2, PPFIA1, PSME4, RNFT2, MTF2, PRKDC, ANKMY2, RPLP1, FOXJ3, ATP6V0E1, PPP2R5E, CMBL,
PIP5K1A, UBE2G2, PEAK1, SLAIN2, TXNRD1, AMBRA1, CLU, MARCHF6, MARCHF8, RPL37, LYPLAL1, RAPGEF2, RNF2, GPATCH2L, FCHO1, SNRPB, PPIL4, ELAVL1, CDH12, UQCRC2, PLEC, DPP8, PPP3CA

Down-regulated or lower (500):
RABEPK, SRSF4, PPIG, FAM171A1, DDX17, GPAT3, GNA11, BCAT1, SLC25A37, TCF12, MKI67, UBE2K, CDC25C, CHD1, GEMIN5, CDK19, NDUFAF2, ZDHHC14, PROS1, BUB1, GPBP1, NCOA7, UBTF, PARK7, DNAJC9,
STRN3, MTCL2, TAOK1, CRADD, MAP3K20, PIGN, JARID2, GMPS, IGF2BP1, UBN2, XPO1, PKN2, FNDC3B, SNX14, VPS13C, USP48, CALN1, SPTBN1, SMARCA5, BCL2L13, HNRNPC, SPTLC2, AK2, SRPK1, SETD2,
XRCC5, USP7, STEAP1B, CCDC18, CFH, TTC3, MDN1, SCAI, ZNF124, MBD5, YARS1, GNAQ, HNRNPU, DTL, DCP2, GSE1, GAPVD1, SAFB, EXOC4, GFPT1, PRRC2B, CENPF, IGF2BP3, MAN2A2, PTP4A2,
TPI1, FOXK2, WDR45, LUZP1, PDE8A, MAP4, ATP5F1B, SLC38A1, NETO2, ATF7IP2, MICAL3, RPL7A, BST2, SETD5, SMARCA4, UIMC1, RPS29, PHACTR4, RBM5, LBR, UNKL, PPP2R5C, VPS35L, PBRM1, OPHN1,
CRLF3, NCOA1, REST, NPR2, TFR2, SHTN1, AGO2, RILPL1, TIAM2, DENND1B, KRIT1, PLCB1, JAK2, GPATCH4, MEIS2, MED12, CEP85L, AQR, RAD54L2, TMBIM6, SSH2, EXOSC7, INTS6L, NUP214, KMT2C,
SSBP4, PRKAR1B, TGOLN2, SPPL3, PCM1, HNRNPA3, RAB2A, ARPC1B, XRCC4, RHBDD2, HSPA9, ENPP3, GBE1, NRDC, ZNF280D, TAF1D, SBNO2, RFESD, BIRC6, EIF1, SMAD3, RPL22, NOSIP, CEPT1, RHOBTB3,
VTA1, TAPBP, EYA3, MBNL2, ASPM, DCAF10, SEC31A, IBTK, SPRED2, EPRS1, NUP210, POM121C, BLZF1, RABGEF1, ATP5F1C, SIL1, BZW2, ACIN1, AHDC1, PIF1, PIK3C2A, DDHD1, CFAP20DC, SMG6, PLEKHA5,
CPSF2, MAST2, HDGF, CAND1, ARHGAP24, JMJD1C, PDCD6IP, VRK2, MORC2, CALR, GPATCH8, TYK2, USP14, CBR4, CUL5, GGPS1, SSBP1, DST, TNRC18, RAD21, ANK1, HSP90B1, NSD1, BRWD1, TIMP1,
EMP3, UBE2D2, GATD1, STAG2, TOX4, PIP4K2A, SLTM, TAOK3, ADARB1, FAF2, MACF1, SUPT3H, HSP90AB1, NFATC2, EIF4G1, TET3, M6PR, EIF2S2, IMMT, TCAIM, HECTD4, STAT5A, ARFGEF2, IPO7, PDLIM5,
TMEM87A, PHF19, DNAJC7, TACC3, HNRNPA2B1, MTX2, ELP3, FANCD2, FLNB, EIF3J, ABHD5, PCLAF, RPS3, HSPD1, TBL1X, ANKRD11, PACSIN2, CDKAL1, CDK12, TIPIN, ARL15, CDYL, TXNIP, DHX15, ATP2B1,
PANK2, FANCI, PPP4R1, KIF21A, FOSL1, SCAP, G3BP1, TYW1, CDK13, PDIA4, MKLN1, BCL2L1, RAB3GAP1, PSMA1, ESYT2, CTNNA1, SET, ECPAS, LTBP1, CLIP1, ATP6V0A1, ZNF83, MED15, AGPAT5, TFPI,
PDE3B, VPS45, CAPZA1, CCDC47, CAPNS1, ATP11B, SCAF8, COASY, ZBTB35, MOSMO, YY1AP1, ABL2, TPR, USP20, MTREX, GABPB2, UBE2G1, ZNF394, KLHL22, XPR1, AVL9, SSR3, ARPC5, SMC1A, ZNF148,
DSTYK, ARHGAP21, STXBP5, CBX5, LRP12, TRIM24, AGPS, SGO2, HERC1, PRKCA, ABCB10, COG7, PUS7, BRCA1, RCC2, MAP2K1, CSPP1, ACACA, PFKL, GATAD2A, NUSAP1, SEPTIN9, DNMT3B, KIF14, FUBP3,
DHDDS, FAM193A, CDC42BPA, FAM168B, ANKLE2, PDE4D, PTEN, INTS9, ANKRD28, COLGALT2, DNAJC3, PRDM10, MZT2B, COMT, GABRG3, MMS22L, TNIK, IGF2BP2, OIP5, CDCA2, RNF217, PMS1, MBOAT2, GDNF, CRPPA,
ITFG2, USO1, ATP13A3, MAGT1, CYBA, SLC7A5, ADCY7, ATAD2, ADNP, TUBGCP3, IREB2, BRD4, CNKSR3, TOP2A, NPEPPS, ATF5, WDFY3, SLC25A21, PHC3, MTHFD1L, RAB27A, ZNF721, CLIC1, PSMD11, CCDC88A,
HACD3, CTCFL, SSBP3, NPM1, SCLT1, BLTP3A, IMMP1L, MYLIP, CLASP2, NFIA, STAT5B, HSP90AA1, CBFA2T3, TAF15, WDR44, ZMYND8, ZNF207, PTPN2, MED13, MYO18B, JAK1, KCNQ5, SRRM2, KYAT3, NCOR1,
TAF1, SCN9A, HS2ST1, ATP5MC3, CMC1, PSMB7, SFTPA2, AGO3, KIAA0319L, XYLB, DENND5A, WWOX, ANP32B, DARS1, PTPN11, MBOAT7, KATNBL1, CCDC138, ABO, CSE1L, CTDSPL2, WWC2, ELOVL6, ENO1, HLCS,
OSBPL8, VKORC1L1, FBXO11, VCL, UBAC2, COA7, NR2C2, MYO19, PTGES3, CCSER2, CPPED1, ICAM1, SQLE, EDARADD, ARPC2, EPC2, SERINC5, PPM1F, FKBP15, NMU, PIK3CA, NDUFB7, MIS18BP1, CLNS1A, ZC3HAV1,
SCAF1, GRAMD1A, NOL9, LUC7L, UGGT2, PPP1R9B, SON, KIF2C, CELF2, RNF38, FKBP5, DLGAP3, PPP2R2D, GART, MAPK14, MICAL2, FNBP4, RNF24, TTC17, CEP192, ABL1, PPP6R2, NPRL3, RPL3, ZNF586,
GCLM, BPTF, PSMD14, SNRPD2, RNASE3, EIF5B, LYN, BCOR, PDS5A, KDM4B, NEDD4, COPS3, PDIA3, NGLY1, CD44, CTBP2, ARHGAP11B, GULP1, ACTR2, IMMP2L, SMC3, ANAPC16, SLCO2B1, LARP1B, CPED1
